Gene set: GSE143944 1 V 0 RIBOCICLIB HUMAN (part 1 of 2)
Species: Homo sapiens
Database: Enrichr library RummaGEO DrugPerturbations 2025
Study: GSE143944
Set type: genes differentially expressed after treatment with a drug or compound
Resource: https://rummageo.com/

Up-regulated or higher (1374):
AGFG1, SERINC2, NSMAF, LOC102724023, LYPLA2, RABGAP1, DPP3, FLOT2, SPTSSB, DLEU7, ATF7, AGPAT3, IL10RB, MTOR, SLC6A12, RAB3D, LDLRAD4, CCDC141, HPCAL1, SPDYC, CRYM, INPP5J, USP18, THNSL2, XTBD1,
GSE1, ORMDL2, PBX1, CHMP4B, WSB2, ACO2, APBB2, ZNF740, BCL11B, GALNT15, PDK3, IP6K2, LIMA1, COX14, ARID1A, ITGB4, GTF2IRD2B, STAT2, ZNF684, PIGV, CRABP1, COL4A5, SIDT1, ELAPOR1, FAM120AOS,
DAB2IP, ZC3H6, TMEM238, UBE2N, ZNF436, KCNH8, OST4, DEGS2, ARHGAP24, CD247, BCL3, TM4SF18, SLC16A14, OAZ2, LYST, KIAA1191, PYM1, PIGN, NANOS1, ATOSA, MGST2, ARSA, SLC22A23, SLC38A2, TMEM134,
HP1BP3, PPFIBP2, TBC1D17, SPDYE12, ZNF593, CPEB2, FRAT1, SPACDR, FASTK, DDX1, NPFF, MYCBP, PRMT2, CADM3, VPS13D, ATXN7L3B, FAAP20, KLRG2, FGFR4, LHPP, METTL25B, FAIM2, MTIF3, DBI, MMP24OS,
DQX1, ABCC11, RIMS3, TRAPPC12, GNPTAB, LURAP1L, DRAM1, SLC12A6, CATSPERB, EPB41, EGLN1, INHBB, GCNT1, CASP9, GOLPH3L, KIAA1217, PLA2G3, DDOST, SLC2A10, ERO1B, ATP5MC2, YIPF1, WDFY2, TMEM250, GPR161,
DNAJC16, TXLNA, DIP2C, NHERF1, CKMT1B, SSU72, PITPNM1, ALDH4A1, HFE, AZGP1, PDIK1L, SPRED2, GOLM1, CHST5, NECAP2, ACP6, FA2H, BDH1, ECHDC2, SSTR2, NCAM2, CRADD, TDRD3, PEX6, ERBB2,
C1QTNF7, SERPINI1, USP48, PRKCD, HEXA, ANKRD13A, MARCHF2, MACROD1, CRYL1, DIP2A, SCRG1, GGPS1, ZBTB16, AGR2, PLGRKT, SCAP, WDR35, NLRP4, C18orf32, TSC22D1, SGSM3, TRAPPC3, PRRC2B, PRRT3, CCNDBP1,
ARF6, OR5AU1, DNAJC22, PLD3, RNF144B, GALNT10, CPEB4, TRMT61B, SMIM14, CASZ1, PIERCE2, C1orf116, DCAF10, MECR, ADI1, AAAS, BABAM2, RETREG1, GALNT6, FRY, RAB19, ETNK1, SLC9D1, URGCP, ATAD2B,
SOWAHC, NOC2L, COL4A3, TFF1, GMPR, CKAP4, NAGLU, TMEM50B, LARGE1, DTX2, COASY, BCAS1, EHD3, LASP1, GSTT1, MT1X, SEPTIN10, NRBP1, SDHB, RAB3B, PPP1R3F, RBMS2, HDAC1, TRIM14, ANKRD30A,
MVP, SEMA3F, NMNAT1, SLC24A3, CD164, ZNF704, BMP4, ZFYVE9, CNKSR1, FASN, SLC66A3, ARHGEF16, NCEH1, NR4A1, ECH1, CADPS2, LGALS8, KIF12, TXN2, PRLR, ZNF512, BUB1B-PAK6, DNAJA4, ESRP2, HMGN1,
SLC29A3, WDFY3, POU3F3, MMAB, STPG1, EMP1, FOSL2, ZNF253, POLR2J3, FAM234B, HEBP2, DCXR, ZDHHC21, EMP3, NNT, LAPTM5, IL17REL, COMMD3-BMI1, SQOR, LTN1, LSM10, LGALS3, OPN3, FAM110B, EMP2,
ARHGEF37, SLC9A1, DNAJC11, GATD3, B3GALT6, SH3RF1, AK3, SLITRK6, CECR2, SMAP2, GPR160, SH3BGRL3, VPS52, ETFA, NOL10, TOM1L2, SUPT7L, CTNNBIP1, ZNF254, N4BP2L2, EEF2K, ZFP69B, SNX17, PLCB4, WRAP73,
MATN3, SYCP2, ADGRE5, SSBP2, MAB21L4, RERE, RIC1, GPR137, MACC1, CASTOR1, MAML3, COMMD3, C6orf132, SLC4A1AP, SLC22A5, ANKH, RIMBP3B, NFYC, VEZT, CRYZL1, TSC22D3, ASXL2, DENND4C, ATOSB, ADGRB2,
PPHLN1, ACADSB, TFF2, MICOS10, WIPI1, MFSD6, PPCS, CASP14, RAP1GAP, PRODH, EPHX4, CYP4V2, MYB, SLC38A4, PLOD1, FAM241A, ARHGAP42, GREM2, ATXN2, SPG11, SLC2A1, CCDC121, MINAR2, HID1, BORCS8-MEF2B,
ZSCAN20, GLS2, MYO5C, RAB5B, CORO1B, SKIDA1, COMT, TMEM45B, MCM3AP, RUNX1, SPOPL, KRCC1, TM4SF1, IQGAP2, GPRC5C, HMGN2, CDC42BPA, DYNLT1, EVI5, TMEM132A, S1PR3, ITPRIPL2, INSIG1, MYT1, PPP1R7,
EFHD1, SUMF2, ICA1, GIT2, ANO7, RNPEP, COL3A1, TDRD5, TMEM160, TXNDC16, STARD10, LYPD3, MS4A4E, RPS6KA5, SRCIN1, TRIM3, ZMYM2, TNNI3, DNAJC1, E2F6, CNGA2, TACR3, F7, MAPKAP1, SFMBT2,
MRPS14, COBL, CITED4, PTPRG, CSAD, FNDC10, IFT172, NIBAN2, NEBL, TFAP2A, JAGN1, MARK1, MYL6, ANKS1B, CTSF, GCNT2, LEPROT, B4GALNT2, ACVR1B, ADRA2C, SNRNP40, TRPS1, AGO1, COPZ1, MTHFR,
CCDC91, ATP2B4, MEGF8, C3orf70, XPO4, ACE, TRIM13, BTBD8, GREB1L, SH3D19, LRRC31, ZMIZ1, ABL1, EHMT1, MACF1, UBL3, FNBP1, KIF1A, KCNE4, GATA6, TIAM1, DMAP1, BCDIN3D, ZNF117, ALDH16A1,
SORBS2, COG3, CTBS, VTCN1, FBLN1, PEF1, LRBA, PEX11A, SLC37A1, FUCA1, ADD3, GCM2, FBXO42, CUL7, FBP1, ABLIM1, TBC1D4, PISD, UBR4, CPPED1, SOX11, FASTKD1, SAMD12, CHURC1-FNTB, SEC31B,
CRACR2B, MRPL42, CDK17, ANK3, PPM1K, PSD4, NDUFAF3, PPP1R3B, NICN1, PTP4A2, NHSL3, RGMB, CHFR, CEL, CORO2A, NHERF2, FAM76A, OGFOD3, MAP3K13, BCAT2, MARCHF6, SH3TC1, CAB39L, EIPR1, NBDY,
C13orf46, APLP2, ACACA, BRK1, SULT4A1, SPRED1, WDR54, TOX3, OSCP1, CPB1, PRDM2, JUND, RNF39, TMEM94, AKR7A2, ANXA4, NBAS, ARVCF, CNTLN, GALM, RIPPLY3, PFKL, MFN2, MIDEAS, TMPRSS3,
ITSN2, SDSL, HIBADH, FOXJ3, ABCA1, EXOSC10, RLF, AGO3, MINAR1, SLC14A1, FADS2, CLCA2, KIAA0319L, PMPCB, FYCO1, DHDDS, FABP7, TRIM62, RXRA, MAPT, AK2, C12orf57, INTS6, DGKH, TMT1A,
ST3GAL5, CTNND2, TBX3, NAALADL2, SZRD1, ZNF429, SUGT1, SCNN1G, TENT5C, GSAP, MCRIP1, UNC13D, SEC14L2, PNKD, FBXL5, TRAK1, CCDC92, SLC38A3, IGFBP5, GUK1, PSKH1, PPOX, MDM2, TMEM131, DIDO1,
GPR85, AMZ2, WASHC4, STXBP1, PAFAH2, CACNA2D2, RALGPS1, RGS3, NBPF1, ZSCAN30, CEACAM6, TPK1, CRAT, KAZN, LRRC26, HMGCS2, CTDSP2, ZNF510, TMEM50A, RIN2, NTN1, SUPT20HL2, SLC4A11, DHRS1, DNMBP,
ZMPSTE24, FKBP8, EFS, KLHDC9, SDC1, HHAT, GEMIN8, THAP2, FCRL5, TSTD1, MSMO1, PLPP6, RREB1, KATNIP, NANS, SRD5A3, TMBIM6, NUDC, GSTM4, LRRC47, CHRDL1, USP25, ZKSCAN1, HSD17B7, MIPEP,
BCAR3, RFX5, FCN2, SEC61B, LPIN1, HOXC4, ZNF91, SELENOP, MS4A7, LMO3, PAWR, DENND1A, TFF3, DHRS12, TTLL6, COG6, SLC35D4, KLHL29, CCDC106, ANTXR1, CNOT2, MAP3K1, TMCO4, VSIG10, ZNF415,
IFNGR2, MYEOV, BTBD9, UAP1, ZMYM1, NMU, MXD4, RAB7A, EPB41L2, MUC19, MAN2C1, PPIE, SNX9, ZNG1E, SAP30, PLEKHM2, TMEM150C, SLC39A11, KBTBD7, JARID2, NIPAL3, GPN2, ALDH3B2, MAB21L2, RASL11B,
GTF3A, TACSTD2, ECM1, CAPZB, FIG4, ASCL4, ZKSCAN8, GLYCTK, PRICKLE2, FAM3B, SNAP23, ATRAID, BRWD3, ABCC12, ARHGAP1, FRK, PNRC2, ADCY6, ABCG1, SCD, APPL2, CREB3L1, ORAI3, DNAJC15, NUTM2D,
MVD, KRT19, RBBP4, ODF2L, TMEM116, SLC44A3, RSRP1, GRIK1, PSMD5, RNASEH2B, MKNK2, GAPVD1, SLC5A6, DTNB, PRKACB, ETNK2, USPL1, DNMT3A, MED27, HOXC9, USP15, PDLIM3, CROCC, STIMATE-MUSTN1, PTPRA,
FGF7, SPATA13, S100A13, ITPR1, PROC, HRNR, AGRN, LIMK2, AHNAK, HADHA, SATB1, ERGIC1, ITGA9, FLT3, EIF4G3, FDFT1, NUDT4, EFR3B, ETHE1, ENO1, GPN1, MCUB, OTUD7B, YPEL3, BTBD2,
SLX1A, C1orf174, THSD4, PHF10, XBP1, SLC22A15, NCKAP5, LARP4, EBF4, KPNA6, ARRDC1, MAGI3, FAM227B, CREB3L4, IDH1, TTLL11, PXMP2, ANAPC16, EFNA5, FAABTP, PITPNM2, SMPDL3A, RND1, CNN3, AP1G1,
FKTN, RAB27B, FRRS1, USP3, HS6ST1, CDKN2C, B4GALT5, SPATA20, UBQLN1, SMARCA2, IQCK, DALRD3, GPAT3, SLC4A8, SLC26A3, HMGCL, DYNLRB1, CYP4F8, TRIM7, SORD, PFDN5, ARHGAP32, DOP1B, CCDC24, NUDT3,
DAZAP2, BAZ2A, NIPSNAP3A, DYRK1A, TMC7, C9orf152, ZBTB17, UBE2D4, GSTM3, ZNF652, CLCN6, LZIC, BRWD1, LRRC37A3, PHEX, PLCH1, OR2F1, PLEKHA2, FEZF2, ZNF346, EFHD2, PINK1, KDF1, GTF3C2, PRR15L,
FMN1, TRIM4, SRSF4, ADIRF, ATP9A, SREBF1, TENT5B, RNASEH1, PMEPA1, YAF2, PUS7L, BCAS3, CRELD1, PKNOX2, KIAA1549, HOXC6, ALG11, ATP5MC1, CCNL2, RBM26, RPL9, PLXND1, TET1, TMEM170B, PLEKHD1,
KLF2, CCNG2, RPH3AL, SPDEF, SLC25A21, SNIP1, GBA2, HSPA2, TMEM129, OPHN1, FGD4, RCAN3, DUSP6, WASF2, ALAD, SLAIN2, SELENOI, SDF4, KICS2, MTARC2, MFSD2A, TM4SF4, PRR15, ACSS2, VPS13C,
ITM2B, EPPIN, CEP104, BMP8A, SLC29A1, SLC8B1, CD9, ARSG, PAPLN, P2RX7, ATP13A2, HSPH1, SPATA31H1, CPLANE1, KIF13A, REPS2, FXYD3, ABITRAM, IL1R1, TRMO, GAREM1, INTS11, LDLR, VPS29, PDZD2,
STX12, DACH1, ZFP36L2, WDR11, QARS1, GPR157, SDCBP, ZNF439, CNTNAP2, FGF23, NEK6, AKR7L, VMAC, CLIC3, KLF15, ITSN1, MYO15B, NADK, ILDR1, G6PC3, ZNF138, FAM110C, TXNRD2, TCF7L1, SLC35E2B,
PHGDH, CRYBG2, BMP2K, CCDC30, FAM120A, UBE2E1, EVA1C, SCRN1, VPS28, ADCY2, LRATD2, RETSAT, SLC37A3, MPV17L, TBC1D5, TPCN1, ACSL3, TARBP1, FIBCD1, PREB, PRNP, RASGRF1, SETDB2, GRIK4, NCOA1,
SCAF4, NHSL2, PUM2, MINDY1, PIK3R2, FAH, GSTM5, EDARADD, AFF3, PRKCZ, CISH, ERBB4, ITPKB, KIAA1958, DCP1B, SPDYE2B, PRPF38B, HSBP1, PEDS1, DOCK5, TPRG1L, THRSP, NICOL1, NDUFA7, PDLIM5,
NFIB, NIT2, EPS8L3, PSD3, RORA, MAPRE3, MLPH, MACO1, TK2, RABEP1, NDUFA12, CHST15, DHX15, SPTLC2, FZD6, BRDT, EPHA2, ROCK2, PIK3R3, NAPRT, TMEM268, RPS6KA1, MICU2, RNF43, GNB1,
HOOK2, TMPRSS2, ITGA7, FUT9, CARD14, ZSWIM7, PDCD6IP, NUMA1, ELOF1, REEP1, PACSIN2, EDN2, PROM2, ATP7B, R3HDM2, GLTP, HSH2D, EIF3I, ZDHHC1, RHOB, HCAR3, UGDH, HMGCR, EVI5L, TMEM214,
SASH1, IDI1, RRAGA, ATP6V1G1, CDH15, NDUFS5, ARHGEF3, LLGL2, KLHL9, GNS, TMEM135, KLF9, NKIRAS1, SERHL2, LCLAT1, CXADR, PPP1R9A, NEK9, RRAS2, AKR7A3, POLD4, RPSA2, SYNGR1, INPP4B, PTGR1,
ALDH2, UBE2J2, NPEPPS, COQ4, ZG16B, PSCA, TSLIG1, FMO5, EZR, ZNF681, MID2, ATP5F1B, KIAA0040, FBXW4, UBB, UBE3B, NCSTN, CAMK1D, CUL5, ZDHHC18, DIP2B, SOCS2, ACSS3, FOXA1, HCAR1,
TRERF1, VPS39, DDI2, CKMT1A, ABLIM3, TP53AIP1, HIVEP3, MYD88, UMODL1, PIBF1, CHMP7, HEXD, TGFB3, MIA3, LXN, MTMR10, TTC6, UBE4B, SAYSD1, AP1M2, KLF8, KLF3, NDFIP2, TTC3, PARK7,
VPS36, ELOVL2, PRDM4, TSPAN9, ZNF730, LAMTOR4, NAPSA, HSPA4L, HEXIM1, BRIP1, HIPK2, TPO, KANK1, B3GALT5, CIB1, WDR13, VIPR1, CFAP61, CAPNS1, SNAPC3, RGPD6, FAM162A, P4HTM, JOSD2, FBXL17,
ARHGEF38, ACER3, SLC75A1, MYO10, NBPF3, CCDC171, MIIP, SLC12A2, ERBB3, ZDHHC24, LMBR1, C1orf115, CDKL5, TOP6BL, CCDC125, ACOT7, DNHD1, PLEKHO1, SDHC, TMEM8B, C1orf216, IFNAR1, ZNF552, NEK3, RHBG,
FBXO38, MAPK10, CDK11B, PTRHD1, RAP1GAP2, UNC5A, PCED1A, ATP2A3, SUSD1, CNTN3, KRT10, KIAA2013, RPL22, HEMK2, MTA3, ACAD10, MAFB, NIPAL2, ESR1, FAM174B, REX1BD, KCNMA1, NDST1, COL8A1, NPDC1,
SHROOM2, FOXP4, ZNF93, LONP2, HNMT, FZD9, ECE1, SYT12, CDC42EP5, TXNIP, LDLRAP1, KCNH7, ZBTB40, DFFA, AURKAIP1, MRPS21, ARFGEF3, IGSF5, TAPT1, CERT1, TMEM63C, MUCL1, ATP5PF, PPFIBP1, SLC33A2,
GLCE, PHKB, CMTM4, POMGNT1, RIPK3, RBL2, AGO4, TBC1D9B, LRP2, CD151, STH, CDK14, SYT15B, IAH1, ZFC3H1, DNAJC8, MYCN, NCDN, INPP1, TMEM165, CDSN, LIPH, MEIS2, CAP1, LRRN1,
EIF2AK4, FHIP1A, IL17RC, QSOX1, RANBP3L, TMEM25, MTERF2, DUSP16, REEP3, UBE2H, STOM, GSTZ1, MON2, PEX14, ZMYM4, BHLHE40, KRT7, ZNF518B, NPAS2, CDC42, SELENBP1, RAC2, SCTR, MYG1, RAB10,
TSHZ1, MGLL, H6PD, ARL17B, PEX10, RAB25, KLF7, PPT1, ATP5IF1, JUP, MPV17, NDRG1, ST6GALNAC2, MPZ, YBEY, KDM4C, RET, ASB8, GATM, TMBIM4, TUT7, SCNN1B, EIF2B4, SURF1, CHST14,
SLC7A8, TMEM106A, PHACTR4, MORC3, FBXO17, RIMBP3, ATG16L1, SREBF2, UNC13B, HADHB, ACER2, IL17RE, AREG, ARHGAP29, SDR39U1, PUM1, HES7, RFLNA, ZNF655, SF3B6, BSDC1, TTC12, DLG1, RIMKLA, ABCB8,
GPD1L, HSPG2, HERC3, EYA3, SLC27A3, S100A1, BCL2L1, LITAF, BIK, WASHC3, CLSTN1, MCCC2, VWA8, ATP8B2, BRD10, COMMD6, EMC1, MIF4GD, AHNAK2, ARB2A, CELSR1, SYNC, MICOS10-NBL1, EEFSEC, ARID2,
CGAS, MGST3, USP4, CCND1, SLC35E3, CMBL, BBS10, FBXO6, CLSTN2, GHDC, LIN54, C1orf122, ZNF615, PARVB, DMAC1, DMKN, LMNB2, SP100, TCTN1, HOXC11, SCIN, PSMB2, FBXW2, ANGPTL4, STRADA,
MAPKAPK2, YWHAQ, ZBTB8A, IGF1R, MTSS1, HLCS, KLF6, XKR8, ZNF675, MLXIP, WDTC1, PPP1CB, ZNF682, MVK, ANKRD30B, FBXW9, SMIM12, KIDINS220, OXCT1, TARDBP, VAMP3, MMP15, ID2, MEGF6

Down-regulated or lower (1826):
SMC1A, MAP3K20, RAPGEFL1, H2AC12, HECTD2, KIF4A, ADAT1, MDC1, C17orf107, RNF40, GLYATL1, POLA1, TFPI, PRC1, HACD1, KREMEN2, PPP2R3A, POLA2, S1PR2, LOXL3, HSD17B1, SOWAHA, ALAS1, ELF4, DIPK1A,
DENND1B, NASP, LSM8, MSH2, GLB1L2, CFB, CALR, TAF5, EHBP1L1, NOC3L, UXT, ZNF200, ADAM11, CKAP2L, BUB1, GINS3, IL20, USP37, ADPGK, CENPQ, GUCY1B1, ZNF267, IGFBP2, H2BC26, IL1RAP,
RGS16, TMX4, LYAR, NSD2, SMURF1, GINS2, SNX16, SMG5, KIF15, NAP1L1, CXCL12, CD83, ZNF525, TRPV1, RADX, LIF, SGO2, TM9SF2, KIF22, N4BP3, SYNM, DCLRE1B, EXO1, AGO2, CTDSPL2,
TMEM40, CERS1, KIF11, SACS, DLC1, OSGIN2, JPH1, DBN1, PTPRM, PCLAF, ZWINT, WDR90, RSL1D1, PTPRR, GGA2, MCM3, NAB2, DPY19L2, NEURL1B, CEP295, ZDHHC23, GDF15, NUP62CL, FLT4, HSPA9,
ROBO2, AHR, BCAM, ISYNA1, MLH1, RANBP1, SPECC1L, WDR3, EPAS1, TTI1, TLR6, GINS1, SMTN, WDR46, BSN, DPF1, SP4, HELLS, PPP1R9B, FAM53C, MELTF, SPAG5, WNT5A, WWC2, RBBP8,
EEF1B2, LARP1, DOCK4, PRRT4, MTHFD2, CYP1A1, TNFRSF12A, PDZD8, TRIM56, NPR2, MCM4, TFB2M, PEAK1, WDR53, PKIG, ZFP36L1, ZNF45, CEBPB, OLFM2, MASTL, HLA-A, MFHAS1, POLR1A, BBOX1, IFRD1,
IFI44, NSD3, LMNB1, LONRF1, SH3BP2, SH3BP5, XPO5, RPL7, FAM171A2, LSR, BMP1, NLGN4X, CPA4, RPS6KA2, TOR3A, SAMM50, ZNF845, MPPED2, BRPF3, CEBPZ, DNAJC6, RPL17-C18orf32, RYR2, STK24, RGS18,
AGPAT5, ATAD2, FZD1, KYNU, SH3PXD2B, DNAJC2, NUMBL, ZNF550, SLC25A37, DDIAS, IRF9, CDCA3, DHFR, NONO, SLC27A6, SRRT, ITGAM, PLK2, ZNF544, PGLYRP2, UGCG, CTSV, CYP1A2, SETD1B, HMGB3,
PGCKA1, THOC5, AURKA, TFDP1, ILF3, GAS6, H1-2, C18orf54, CENPN, TMEM9, CDC42BPG, PHF3, TFR2, ULBP1, LHX1, SULT2B1, CPSF7, PUS7, SLC10A3, HAUS1, CLIP3, CBARP, SCARB1, CSTF3, FOXO1
